Organism: Homo sapiens
Source: Enrichr library LINCS L1000 Chem Pert
Set type: genes differentially expressed after treatment with a drug or compound
Resource: https://clue.io/

Up-regulated or higher (102):
AARS1, ABCD3, ABI2, ADH5, ADRA1A, AGRN, AKR1C1, ALG12, AMZ2, AP2S1, APLNR, ARHGAP33, ARHGAP35, ARL2BP, ATP8B2, AURKA, BOP1, BSPRY, C5, CALCRL, CCDC170, CCNH, CD44, CDC42BPA, CDK13,
CEP15, CPNE6, DDB2, DICER1, DPT, EN1, EPS8, FBN1, GCM2, GNA15, GPR22, GRK6, GTF2E2, HEMK1, HSP90B1, HSPH1, HTR3A, IGHM, IL16, IL17RC, IL27RA, INVS, ITGA10, ITGB3, ITM2B,
JAK3, KAT7, KCNF1, KHDRBS3, KIF18B, MELK, NPBWR2, NR2F6, NREP, P4HA2, PMEPA1, PMP22, PMPCA, PNLIPRP2, POLR1HASP, PRSS23, PRY, PTPRF, RARB, RRN3, SMYD3, ST3GAL6, TADA3, TGFB2, UBE2C,
UTP14A, UTP25, ZNF586, ZNF783, ZNF787, ZNF79, ZNF839, ZNF84, ZNF91, ZNF93, ZNHIT1, ZNHIT2, ZNHIT3, ZNHIT6, ZNRF4, ZP2, ZPBP, ZRSR2, ZSCAN12, ZSCAN16, ZSCAN18, ZSCAN2, ZSCAN5A, ZSWIM1, ZWINT,
ZYX, ZZEF1

Down-regulated or lower (97):
- ABCD2 (ATP binding cassette subfamily D member 2)
- ACKR2 (atypical chemokine receptor 2)
- ADRA2A (adrenoceptor alpha 2A)
- AIF1 (allograft inflammatory factor 1)
- AIPL1 (AIP like 1 HSP90 co-chaperone)
- ALDH7A1 (aldehyde dehydrogenase 7 family member A1)
- ANKRD10 (ankyrin repeat domain 10)
- ANXA10 (annexin A10)
- ANXA11 (annexin A11)
- AQP1 (aquaporin 1 (Colton blood group))
- ARID5B (AT-rich interaction domain 5B)
- ATP2B2 (ATPase plasma membrane Ca2+ transporting 2)
- ATP6V0E1 (ATPase H+ transporting V0 subunit e1)
- AUP1 (AUP1 lipid droplet regulating VLDL assembly factor)
- BCAT1 (branched chain amino acid transaminase 1)
- BCL11A (BCL11 transcription factor A)
- BCR (BCR activator of RhoGEF and GTPase)
- CACNA1D (calcium voltage-gated channel subunit alpha1 D)
- CACNB1 (calcium voltage-gated channel auxiliary subunit beta 1)
- CARD10 (caspase recruitment domain family member 10)
- CARMIL1 (capping protein regulator and myosin 1 linker 1)
- CASP10 (caspase 10)
- CCHCR1 (coiled-coil alpha-helical rod protein 1)
- CCND3 (cyclin D3)
- CCT8 (chaperonin containing TCP1 subunit 8)
- CD63 (CD63 molecule)
- CDH15 (cadherin 15)
- CDSN (corneodesmosin)
- CHML (CHM like Rab escort protein)
- CHRNA5 (cholinergic receptor nicotinic alpha 5 subunit)
- COPS7B (COP9 signalosome subunit 7B)
- COPS8 (COP9 signalosome subunit 8)
- CROCCP2 (CROCC pseudogene 2)
- CTAG2 (cancer/testis antigen 2)
- CTRL (chymotrypsin like)
- CYP2A7 (cytochrome P450 family 2 subfamily A member 7)
- DBP (D-box binding PAR bZIP transcription factor)
- DDX3X (DEAD-box helicase 3 X-linked)
- DENR (density regulated re-initiation and release factor)
- DHX9 (DExH-box helicase 9)
- DKK3 (dickkopf Wnt signaling pathway inhibitor 3)
- DNAJA4 (DnaJ heat shock protein family (Hsp40) member A4)
- DRAM1 (DNA damage regulated autophagy modulator 1)
- EGFR (epidermal growth factor receptor)
- EHBP1 (EH domain binding protein 1)
- EVX1 (even-skipped homeobox 1)
- FAIM (Fas apoptotic inhibitory molecule)
- FCGR2C (Fc gamma receptor IIc (gene/pseudogene))
- FCRL2 (Fc receptor like 2)
- FMO2 (flavin containing dimethylaniline monoxygenase 2)
- FOXG1 (forkhead box G1)
- FTCD (formimidoyltransferase cyclodeaminase)
- GABBR2 (gamma-aminobutyric acid type B receptor subunit 2)
- HBS1L (HBS1 like translational GTPase)
- HLA-DQB1 (major histocompatibility complex, class II, DQ beta 1)
- HOMER2 (homer scaffold protein 2)
- IDUA (alpha-L-iduronidase)
- IL17RC (interleukin 17 receptor C)
- INF2 (inverted formin 2)
- ING1 (inhibitor of growth family member 1)
- IPO7 (importin 7)
- ITGB3BP (integrin subunit beta 3 binding protein)
- JPT2 (Jupiter microtubule associated homolog 2)
- KIF14 (kinesin family member 14)
- KNG1 (kininogen 1)
- LHCGR (luteinizing hormone/choriogonadotropin receptor)
- LIPA (lipase A, lysosomal acid type)
- LRPAP1 (LDL receptor related protein associated protein 1)
- MAPKAPK2 (MAPK activated protein kinase 2)
- MAPKBP1 (mitogen-activated protein kinase binding protein 1)
- NALF2 (NALCN channel auxiliary factor 2)
- NPHP4 (nephrocystin 4)
- NUS1P3 (NUS1 pseudogene 3)
- OR10J1 (olfactory receptor family 10 subfamily J member 1)
- OXA1L (OXA1L mitochondrial inner membrane insertase)
- PDIA5 (protein disulfide isomerase family A member 5)
- PIGF (phosphatidylinositol glycan anchor biosynthesis class F)
- PIK3C3 (phosphatidylinositol 3-kinase catalytic subunit type 3)
- PMS2P3 (PMS1 homolog 2, mismatch repair system component pseudogene 3)
- PNMA2 (PNMA family member 2)
- PRAF2 (PRA1 domain family member 2)
- RECK (reversion inducing cysteine rich protein with kazal motifs)
- RLBP1 (retinaldehyde binding protein 1)
- RTN3 (reticulon 3)
- SATB1 (SATB homeobox 1)
- SH3BP5 (SH3 domain binding protein 5)
- SMNDC1 (survival motor neuron domain containing 1)
- SORBS3 (sorbin and SH3 domain containing 3)
- STAT5B (signal transducer and activator of transcription 5B)
- SYP (synaptophysin)
- TMCO1 (transmembrane and coiled-coil domains 1)
- TP53BP1 (tumor protein p53 binding protein 1)
- USP6NL (USP6 N-terminal like)
- WASHC5 (WASH complex subunit 5)
- XPO7 (exportin 7)
- YRDC (yrdC N6-threonylcarbamoyltransferase domain containing)
- ZNF132 (zinc finger protein 132)

Gene list: CPC004 HA1E 6H-piplartine-10.0
